CPC005 A375 24H-pepstatin a-10.0
Homo sapiens, Enrichr library LINCS L1000 Chem Pert

Set type: genes differentially expressed after treatment with a drug or compound
Resource: https://clue.io/

Up-regulated or higher (54):
- ADAP1 (ArfGAP with dual PH domains 1)
- ADM (adrenomedullin)
- ADRA1A (adrenoceptor alpha 1A)
- AFM (afamin)
- AGO1 (argonaute RISC component 1)
- AK2 (adenylate kinase 2)
- AKAP13 (A-kinase anchoring protein 13)
- ALG12 (ALG12 alpha-1,6-mannosyltransferase)
- AP3S2 (adaptor related protein complex 3 subunit sigma 2)
- APMAP (adipocyte plasma membrane associated protein)
- ARHGEF17 (Rho guanine nucleotide exchange factor 17)
- BBS4 (Bardet-Biedl syndrome 4)
- CD320 (CD320 molecule)
- CDC14B (cell division cycle 14B)
- CLN3 (CLN3 lysosomal/endosomal transmembrane protein, battenin)
- CLN5 (CLN5 lysosomal BMP synthase)
- CNPPD1 (cyclin Pas1/PHO80 domain containing 1)
- COCH (cochlin)
- COX7A2 (cytochrome c oxidase subunit 7A2)
- COX7B (cytochrome c oxidase subunit 7B)
- CTSE (cathepsin E)
- CXCL2 (C-X-C motif chemokine ligand 2)
- DCAF8 (DDB1 and CUL4 associated factor 8)
- DNMT1 (DNA methyltransferase 1)
- DYNLT3 (dynein light chain Tctex-type 3)
- EI24 (EI24 autophagy associated transmembrane protein)
- EID1 (EP300 interacting inhibitor of differentiation 1)
- ENPP1 (ectonucleotide pyrophosphatase/phosphodiesterase 1)
- EXOSC4 (exosome component 4)
- FAM149B1 (family with sequence similarity 149 member B1)
- FBLN2 (fibulin 2)
- GCLC (glutamate-cysteine ligase catalytic subunit)
- GDPD5 (glycerophosphodiester phosphodiesterase domain containing 5)
- GMDS (GDP-mannose 4,6-dehydratase)
- H2BC8 (H2B clustered histone 8)
- HLA-DRA (major histocompatibility complex, class II, DR alpha)
- IL16 (interleukin 16)
- KIR2DS5 (killer cell immunoglobulin like receptor, two Ig domains and short cytoplasmic tail 5)
- LCOR (ligand dependent nuclear receptor corepressor)
- LOC440434
- MROH9 (maestro heat like repeat family member 9)
- MSX1 (msh homeobox 1)
- MTCL1 (microtubule crosslinking factor 1)
- NOP14-AS1 (NOP14 antisense RNA 1)
- NPRL3 (NPR3 like, GATOR1 complex subunit)
- NRXN2 (neurexin 2)
- PRL (prolactin)
- RBKS (ribokinase)
- SFRP1 (secreted frizzled related protein 1)
- SPR (sepiapterin reductase)
- TAFAZZIN (tafazzin, phospholipid-lysophospholipid transacylase)
- TMEM230 (transmembrane protein 230)
- ZNF10 (zinc finger protein 10)
- ZWINT (ZW10 interacting kinetochore protein)

Down-regulated or lower (34):
ACRV1, ADRB3, ANGPT2, ASMTL-AS1, ATP6V1C1, BABAM2, BEX4, C2, CACNA1A, CAPN1, CBLB, COPZ2, CXCL9, DPM3, EPB41L1, FMO2, FMO5, GAPDH, GPRASP3, HEMK1, HLTF, MAGEB2, NTRK2, PLXNA1, RPL18,
RPP38, SOX11, TMEM258, TSPOAP1, UBE2J1, ZSCAN12, ZSCAN16, ZYX, ZZEF1
